CPC015 A375 6H-simvastatin-10.0
Homo sapiens, Enrichr library LINCS L1000 Chem Pert

Set type: genes differentially expressed after treatment with a drug or compound
Resource: https://clue.io/

Up-regulated or higher (38):
ORC1, G6PC2, ZXDB, EBP, SPICE1, MEST, APOC4, HNF4A, BAZ2A, ARIH1, CXCR1, ZXDC, NRTN, ZNF287, GREM1, ZWINT, ADSL, SIGLEC8, EMILIN1, HECA, ARL4D, DOCK9, RARB, ARPC4, PTK2B,
LOXL1, GYG2, NUDT7, ATF2, ZWILCH, BCL6, AKR1C1, CLPX, KCNJ12, ARL6IP4, DPT, KRIT1, BMP10

Down-regulated or lower (51):
ERBIN CCL5 COL4A3 BCR ZNHIT1 AHCYL2 EIF4B AHNAK EIF4E ZNF93 AP3D1 LPCAT4 BMAL1 EIF3M CLEC7A FAM120A ACSBG1 SMNDC1 CYLD ZRSR2 BBS4 NOL7 HOXA11 ADRA1A DNTTIP2
AP1M2 NOP14-AS1 AMZ2 DCAF8 CCDC33 H3C11 LINC00574 GAPDH DPY19L2P2 HDAC6 IL16 TBPL1 FLJ42627 JADE2 ATG9A CIB2 PIGB LHX1 ASF1A COPZ2 QTGAL HMOX1 AAK1 ABHD2 ABCC6
EIF5A
